Organism: Homo sapiens
Source: Enrichr library LINCS L1000 Chem Pert
Set type: genes differentially expressed after treatment with a drug or compound
Resource: https://clue.io/

Up-regulated or higher (85):
- A2M (alpha-2-macroglobulin)
- ADM (adrenomedullin)
- AKR1B10 (aldo-keto reductase family 1 member B10)
- ANKRD11 (ankyrin repeat domain 11)
- ANO1 (anoctamin 1)
- ASNS (asparagine synthetase (glutamine-hydrolyzing))
- ASPN (asporin)
- BCL6 (BCL6 transcription repressor)
- BEX1 (brain expressed X-linked 1)
- BTG3 (BTG anti-proliferation factor 3)
- CA12 (carbonic anhydrase 12)
- CCL20 (C-C motif chemokine ligand 20)
- CNN3 (calponin 3)
- CPE (carboxypeptidase E)
- CREM (cAMP responsive element modulator)
- CXCL14 (C-X-C motif chemokine ligand 14)
- DDIT4 (DNA damage inducible transcript 4)
- DNAJC12 (DnaJ heat shock protein family (Hsp40) member C12)
- DST (dystonin)
- EGFR (epidermal growth factor receptor)
- EIF5A (eukaryotic translation initiation factor 5A)
- FGB (fibrinogen beta chain)
- FMOD (fibromodulin)
- FOLR1 (folate receptor alpha)
- GAL (galanin and GMAP prepropeptide)
- GJA1 (gap junction protein alpha 1)
- GRIA2 (glutamate ionotropic receptor AMPA type subunit 2)
- GSDME (gasdermin E)
- HERC5 (HECT and RLD domain containing E3 ubiquitin protein ligase 5)
- HGF (hepatocyte growth factor)
- HOPX (HOP homeobox)
- IKZF1 (IKAROS family zinc finger 1)
- ITPRID2 (ITPR interacting domain containing 2)
- KLF9 (KLF transcription factor 9)
- KRT19 (keratin 19)
- LAMA3 (laminin subunit alpha 3)
- LBH (LBH regulator of Wnt signaling pathway)
- LPAR1 (lysophosphatidic acid receptor 1)
- LRRN3 (leucine rich repeat neuronal 3)
- MAN1A1 (mannosidase alpha class 1A member 1)
- MBP (myelin basic protein)
- MEOX2 (mesenchyme homeobox 2)
- MMP7 (matrix metallopeptidase 7)
- MT1E (metallothionein 1E)
- MT1F (metallothionein 1F)
- MT1G (metallothionein 1G)
- MT1X (metallothionein 1X)
- MYLK (myosin light chain kinase)
- NUDT11 (nudix hydrolase 11)
- OLFML2B (olfactomedin like 2B)
- PHGDH (phosphoglycerate dehydrogenase)
- PLAGL1 (PLAG1 like zinc finger 1)
- PLIN2 (perilipin 2)
- PSAT1 (phosphoserine aminotransferase 1)
- PTGER4 (prostaglandin E receptor 4)
- RALBP1 (ralA binding protein 1)
- RBP1 (retinol binding protein 1)
- RGS5 (regulator of G protein signaling 5)
- RORA (RAR related orphan receptor A)
- SAT1 (spermidine/spermine N1-acetyltransferase 1)
- SCAMP1 (secretory carrier membrane protein 1)
- SCAND1 (SCAN domain containing 1)
- SCGB1D2 (secretoglobin family 1D member 2)
- SCGB2A2 (secretoglobin family 2A member 2)
- SEC61G (SEC61 translocon subunit gamma)
- SELENOP (selenoprotein P)
- SERPINB2 (serpin family B member 2)
- SERPINB5 (serpin family B member 5)
- SLIT2 (slit guidance ligand 2)
- SMAD3 (SMAD family member 3)
- SOD2 (superoxide dismutase 2)
- SPON2 (spondin 2)
- SST (somatostatin)
- SWAP70 (switching B cell complex subunit SWAP70)
- TESC (tescalcin)
- TGFBR3 (transforming growth factor beta receptor 3)
- TLCD3A (TLC domain containing 3A)
- TLE4 (TLE family member 4, transcriptional corepressor)
- TMEM45A (transmembrane protein 45A)
- TNFAIP6 (TNF alpha induced protein 6)
- TNPO1 (transportin 1)
- TOB1 (transducer of ERBB2, 1)
- XYLT1 (xylosyltransferase 1)
- ZC3H15 (zinc finger CCCH-type containing 15)
- ZEB1 (zinc finger E-box binding homeobox 1)

Down-regulated or lower (50):
- PCTP (phosphatidylcholine transfer protein)
- PPL (periplakin)
- TACSTD2 (tumor associated calcium signal transducer 2)
- ABHD11 (abhydrolase domain containing 11)
- GABRE (gamma-aminobutyric acid type A receptor subunit epsilon)
- TFPI2 (tissue factor pathway inhibitor 2)
- HLA-DQA1 (major histocompatibility complex, class II, DQ alpha 1)
- FN1 (fibronectin 1)
- TNFSF10 (TNF superfamily member 10)
- PCCB (propionyl-CoA carboxylase subunit beta)
- SLC47A1 (solute carrier family 47 member 1)
- UCP2 (uncoupling protein 2)
- ACAA1 (acetyl-CoA acyltransferase 1)
- CLDN3 (claudin 3)
- ATP2A3 (ATPase sarcoplasmic/endoplasmic reticulum Ca2+ transporting 3)
- EIF5A (eukaryotic translation initiation factor 5A)
- GPX3 (glutathione peroxidase 3)
- GPD1L (glycerol-3-phosphate dehydrogenase 1 like)
- ECHS1 (enoyl-CoA hydratase, short chain 1)
- SKP2 (S-phase kinase associated protein 2)
- PHLDA2 (pleckstrin homology like domain family A member 2)
- TGFA (transforming growth factor alpha)
- NAAA (N-acylethanolamine acid amidase)
- PSIP1 (PC4 and SRSF1 interacting protein 1)
- SEMA3C (semaphorin 3C)
- SKIC8 (SKI8 subunit of superkiller complex)
- CD52 (CD52 molecule)
- TCTA (T cell leukemia translocation altered)
- MYB (MYB proto-oncogene, transcription factor)
- GGT1 (gamma-glutamyltransferase 1)
- BST2 (bone marrow stromal cell antigen 2)
- FAM111A (FAM111 trypsin like peptidase A)
- STAMBP (STAM binding protein)
- CALB1 (calbindin 1)
- SLC1A1 (solute carrier family 1 member 1)
- DBI (diazepam binding inhibitor, acyl-CoA binding protein)
- HSPA1A (heat shock protein family A (Hsp70) member 1A)
- PHKB (phosphorylase kinase regulatory subunit beta)
- HMGN3 (high mobility group nucleosomal binding domain 3)
- GALE (UDP-galactose-4-epimerase)
- LPCAT1 (lysophosphatidylcholine acyltransferase 1)
- CDS1 (CDP-diacylglycerol synthase 1)
- PRSS8 (serine protease 8)
- SKAP2 (src kinase associated phosphoprotein 2)
- CD1E (CD1e molecule)
- HBB (hemoglobin subunit beta)
- TPM1 (tropomyosin 1)
- CD177 (CD177 molecule)
- MME (membrane metalloendopeptidase)
- AMOTL2 (angiomotin like 2)

Gene set: LJP005 SKBR3 24H-HG-5-113-01-3.33
